Gene set: Crispr-Based Screen Kat7 Driver GSE124197 1
Species: Homo sapiens
Database: Enrichr library RNAseq Automatic GEO Signatures Human
Study: GSE124197
Set type: genes differentially expressed between conditions of a GEO RNA-seq study

Up-regulated or higher (250):
PCGF2, EXTL1, FGF2, IRX2, NFE2L3, SRSF9, CLSTN2, RBFOX2, PFDN5, NETO1, SERPINB7, PRPS1, DUSP4, OST4, EPB41L3, AHNAK2, NAV1, MEST, CCDC190, CDC50A, CTB-50L17.10, TIMP3, TRIR, IGFBP5, NQO1,
TRIM62, TFAP2C, SLC6A15, RPL18A, ADAM19, CACNG7, TMTC3, TIMM17A, TMSB4X, WNK4, LAMC1, MBOAT7, SSXP10, NRP1, MICOS10, TOMM5, LCN9, RPL21, PCDHB2, P3H2, BDKRB2, RPLP1, SCD5, SOCS5, FAM229B,
FAM171A2, PAPPA, GLIPR1, RPL17, APOO, MYOF, EPHB2, EID1, FOSL1, TNFRSF10D, CDH10, RAB3B, SPATS2, CPA4, KCNMA1, RPL28, ARFIP2, MMP1, PGAM1, UBFD1, STMN2, CCND1, LPCAT2, GALNT6, FUT8,
RPS3A, ST6GAL2, RPL13A, MCRIP1, PDCD5, SLC39A10, ATP1B3, RPL27, AP2M1, PIP5K1C, CRHBP, RPL18, ARHGAP24, SNED1, ATP5ME, COPS6, COL4A6, TRBV12-4, NETO2, AP2S1, RPS25, NRG1, EIF2AK4, CDKN2A, ARL2,
BEX4, LRPAP1, TRHDE, TOMM7, RPS15A, SSB, WNT5A, NOMO2, SRA1, NDUFB3, MCFD2, PRDX4, PPP3CA, GALNT10, SFRP1, PALM, DLX2, PRDX6, DGKA, MOK, PIM1, GALNT5, LAMA4, CITED2, COLEC12,
DPCD, PSMD10, COPS9, TRO, NPTXR, RNF182, KIAA1755, BDNF, DRP2, CCDC92, RPS17, FAM171A1, REXO2, MYL6B, KIRREL3, UBL5, SLC6A6, ADM, GSTP1, EEF1A1, TLE4, F2RL2, COL4A5, SPHK1, PCNA,
RNF152, SLC5A3, ARMH4, CUTA, CDK16, LDOC1, DLG1, PROCR, PDE1C, RPL34, HSBP1, PARVA, MAB21L1, NPTX1, RPS2, UBE2S, PRKAG2, MYL9, NDUFAB1, TRMT112, AMPD2, MRPS6, PLEKHG5, RPL38, SNRPD2,
ADAM9, EVA1A, ACTG2, RTL8C, PAPSS1, ADCY6, RPS27, RPL31, ADORA2B, RCN2, STC1, LXN, KITLG, RGS10, DNER, RPS21, HAPLN1, ARPC4, CDKN1A, GLIS1, ASIC1, SEC13, CDCP1, C19orf53, OTUD5,
RPL13P12, APOBEC3C, RPS3, ARLN, BCL2L2, WNT5B, RPS23, SCUBE3, RPL23, BRK1, RAB13, UBB, TIMM17B, CSRP2, PCDHGB7, FRMD4A, RPS18, CAPN2, IKBIP, BEX3, C11orf87, RIN2, FHL2, LDHB, SIX1,
RPS28P7, TMEM158, PIK3R3, PTPN14, PFKM, GTF2A2, RPL37A, TMA7, FAM43A, DAAM2, TAGLN3, TGFBI, PLAU, MRPL36, APBB1, ELOC, TUB, ITPRID2, ARMCX4, IER5, SEMA6B, SEMA7A, PCDHGB6, UQCRH, RPL41

Down-regulated or lower (250):
ABAT, ABCC3, ABHD2, ACAA2, ACOX1, ACP2, ACSL1, ACY1, ADAMTSL3, ADGRE5, ADGRG6, AFDN, AGFG1, AGPAT2, AK4, ALDH3A2, AMBP, ANPEP, ANXA4, AOX1, APOB, APOL6, ARHGEF10L, ARL6IP1, ASS1,
ATP13A3, B2M, B4GALT1, BICC1, BKGD, BOK, BTG1, C1R, C1S, C3, C4A, CBLB, CCDC50, CD24, CD68, CEBPB, CEBPD, CELSR1, CEMIP2, CERS2, CFI, CGN, CITED4, CLDN1, CLDN4,
CLSTN3, CLU, CMTM3, COMT, CPB2, CPM, CPT1A, CRYL1, CRYZ, CSF1, CTSZ, CXorf38, CYSTM1, DHCR24, DHRS7, DSG2, DTNA, EBP, ECH1, EEIG1, ENTPD5, EPB41, ERBB3, ERN1, ERRFI1,
ESRP2, F11R, FADS3, FAM107B, FASN, FGA, FGG, FLRT3, FNBP1L, FNDC3A, FNIP2, FTL, GCLC, GGCX, GPC6, GSR, GSTT1, H1-0, H6PD, HLA-A, HSD17B11, HSD3B7, HSPA1A, HYOU1, ICAM1,
IFNAR2, IL32, INSR, ITGAV, ITIH4, KANK1, KIAA0930, KIF13B, KIF21A, KLF13, KLF3, KLHL5, KRT19, KYNU, LAMC2, LGALS8, LIPA, LITAF, LPCAT1, LPGAT1, LRRC8A, LTBR, MAN2A1, MANSC1, MAPK13,
MGST1, MGST2, MIDN, MMP15, MT1E, MT2A, MTHFR, MTSS2, MYO1B, MYO6, MYORG, MYRF, NAMPT, NCOA2, NECTIN1, NES, NFKB1, NHERF1, NHSL1, NHSL3, NNT, OPLAH, ORM1, ORM2, ORMDL3,
P2RX4, PC, PCK2, PCSK6, PEG10, PHC2, PLEKHA4, PLG, PLXNB1, PNRC1, POR, PPP1R13L, PPP1R3B, PROS1, PRXL2A, PSMD5, PTBP3, PTP4A1, PTPN3, PYCARD, QPRT, RAB11FIP1, RAB43, RAD50, RASEF,
REEP6, REPS2, RFFL, RGS14, RHOB, RNF103, RPS4Y1, RPS6KA3, RTKN, SACK1G, SCAP, SCARB1, SELENOP, SEMA4B, SEMA4G, SEPHS2, SERPINF1, SERPING1, SFT2D2, SGPL1, SH3D19, SHC2, SLC25A13, SLC35C1, SLC37A4,
SLC39A14, SLC40A1, SLC43A1, SLC43A3, SLC4A4, SLC67A1, SNTB1, SOD2, SORBS2, SORT1, SPATA20, SPATS2L, SPINT2, SPON2, SPSB1, SQOR, SREBF2, ST6GAL1, STEAP1, STIM1, STK40, STOM, SYNGR2, SYNPO, SYVN1,
TAB3, TCIRG1, TF, THUMPD3, TJP2, TLE1, TMEM123, TMEM131L, TMEM140, TNIK, TNIP1, TNS2, TOB2, TOR4A, TRIM24, TST, TTC38, UBE2L6, WWC1, WWP1, XBP1, ZBTB7A, ZFP36L1, ZNF562, ZXDB
